Gene list: GSE126127_2_v_3_prmt1_mouse
Species: Mus musculus (genes given as human orthologs)
Database: Harmonizome dataset RummaGEO Gene Perturbation Signatures
Description: prmt1 nescre cerebellum (ff ) brain strain c57bl/6 age postnatal day 0 sex female wild type vs prmt1 nescre whole brain (ffcre) strain c57bl/6 age postnatal day 0 sex female knockout (RummaGEO, )
Study: GSE126127
Link: https://rummageo.com/term-search?q=GSE126127
Set type: gene perturbation
Association: gene-gene perturbation associations by differential expression of genes across RNA-seq samples from NCBI GEO
Measurement: gene expression by RNA-seq

Decreased expression (1065):
ZMAT4 PIF1 FUBP1 G6PC2 ARHGAP19 NEK4 MYCN PCLAF PIK3C2A GPATCH2 AKNA DDI2 FGF19 TMEM106C MEIS1 ZNF423 FGFR4 LHX1 CENPF DEPDC1 TAF6 VAV3 GLT8D1 BCL2L13 PARPBP
STARD10 BMPR1B HAUS5 TNC RFX5 DBF4 CLCC1 BRIP1 CDR2 BCAS1 DDX11 SNX1 TSTD2 MCM6 TBCCD1 CDCA5 NEDD4 DIAPH3 UGGT2 CENPH IQGAP3 PRR11 AASDH FZD10 LTBP3
TRIM59 THADA AURKA DBI ATAD2 MAMDC4 IRX2 CDK5RAP2 ITPKA SEPTIN4 CARNMT1 PASK TIPIN RECQL MSI2 SLC38A1 TOR1B PIGA RAG1 GSG1L TTF2 ALG8 PLEKHH1 KNL1 SPSB4
TST NCAPD2 NUDCD1 PAQR8 HJURP TMEM132D PMEPA1 PCP4 LRIG1 COL27A1 PID1 CDK2AP1 HNRNPH2 GCGR CEMIP PTBP1 MAN1B1 ERCC6L XKR7 CAD NECTIN3 PDLIM1 PBK PTPRM C4orf50
GINS3 ZFAND6 SRSF6 PAG1 AFF1 ARHGEF39 E2F8 MCM7 PROSER3 ZIC2 FABP7 CDC25A TBATA TICRR TTLL10 KIF15 PTCD3 SKA3 SUFU TCHP NECAB3 API5 SIPA1L3 SAAL1 LRP2
SPG11 ARHGAP17 PPM1L DDAH2 NUSAP1 KCNV2 RBM6 PCSK5 MAP3K13 USP7 ARHGEF4 ATOH1 C20orf173 HNRNPH1 EN2 UNC13D SHF ASTN2 COCH TRMT1L CDC14A COL5A3 SUV39H1 PAN2 HFM1
PTS PLXNB3 IGSF10 PHKA2 CCNB1 GCG SMC1A DPF2 CDC7 GLCE POLE MTMR12 NDNF ESPL1 TBC1D31 SYNE2 NSL1 EPB41L4A ODAD3 TMTC2 VCAN MCM5 CEP97 DAGLB MAN1C1
ETV5 CD44 UPF3A EPB41L4B PRR35 GRID2 MGLL LIG1 HEY1 MFAP4 GPR137C ADARB1 DCC CHTF18 TFAP2A MTHFSD PPM1D BORA PLXDC2 DGKD SELENOH SLC44A5 ALDH1L1 CD47 NFATC2IP
EYA1 LBR PRDM8 NAA40 ANP32A PIK3C2G TEAD1 NUP188 DENND2A MBTD1 GLI2 NDC80 EVC NRG1 MCM8 CKAP2 DOCK1 PARD3 NRN1 HCFC1 CALD1 NXPH4 SLC16A4 HSPA4L ZNG1A
GEN1 SEPHS1 H2AC4 MTRR H2AZ2 LRIG3 NKAIN4 CROT C17orf100 MFN1 MFAP3L CDC20 EWSR1 TROAP PGM5 HMG20B KIF18A MPDZ ADAMTS19 ZDHHC6 KIF20A FANCA NRK TLX3 CYP39A1
ADO PSME4 TRIB1 MLH1 ADGRG6 NEK2 EXO1 KIRREL2 CNOT6 IDH2 DVL3 KIF11 PRC1 IMPDH2 ANKRD13A RAD51AP1 STARD9 RBM15 PLEKHO2 TMPO FARP2 SEMA3A SLITRK5 PIM1 DNAJC1
XKR5 JAM2 ULK4 FAM193B NUF2 NUDT14 HAUS4 BLTP2 PELI2 DOCK11 TMEM178A INTS2 MASTL NTN4 PBRM1 RTEL1 GTSE1 NEMP1 CDCA8 PTF1A ITGA7 CPLX2 RB1 CDC23 POGLUT2
CAND2 PTPRJ PHF21B P2RX7 HAUS3 SRSF10 E2F7 CHD4 CSMD2 PAXIP1 VIM CBLN1 SEMA5A NPHS1 MAD2L1 DACH2 HMMR RORA HS3ST5 ALDH16A1 ID3 SPAG5 PKNOX1 ANTKMT SPIDR
INTS8 BRCA1 IFT80 HCN1 KIF7 CCNJL CDCA7L MAPKAPK2 HDAC8 UGT8 CHRNB4 SGO1 GRK3 HIRIP3 PLK1 AURKB KHDRBS1 DUSP16 TPRN CCNA2 BTG2 PBDC1 H1-1 PPP6R3 PAK4
IL17RD NOTCH1 ADAMTS1 PHKB C3orf70 NKD1 TRIM39 HMGB1 BTBD3 RIF1 KCNJ3 MCM3 RTKN2 DCLK2 ERI2 QSER1 COL2A1 DNPH1 ETV4 DYNC1LI2 KDM7A SPC25 ACCS CDK2 TAF1D
HYDIN ZNF219 ANO4 UNC5B ZGRF1 RPS6KA3 NES CTCF SEH1L CHD6 GJC3 TLCD1 GBX2 NSD1 PLA2G7 WSCD1 IFT140 TEAD2 PNPLA3 MCM4 FGF5 EPHB2 TAAR5 KPNA2 HPDL
DIP2B AK4 ZWILCH NEIL3 SMC4 INSM2 NT5DC2 WDR62 EPRS1 CDC45 FANCD2 ZNF217 POLE2 TIAL1 YIPF6 AAAS PPP1R14C TP53I11 NEK9 STIL BAZ1B MROH8 ADPGK RPA3 CPNE8
CDCA7 CNTFR PRKD3 CDH7 PAX2 CDC27 BARHL1 IRAK1 HELLS TRPS1 CD63 RBMS3 CHRNA3 ABCD4 CNKSR3 EPOP RASA3 PDE3B TRIL SAXO6 STEAP2 LXN DIRAS2 HMGB2 ZKSCAN8
CBFA2T3 CELSR1 TOP2A CDK4 NFIA PLD5 SKP2 TBC1D4 DCAF8 FGF9 KIF2C MAP3K1 IGFBP5 SCMH1 ZNF24 ITGA4 CPXM2 CIB1 EFHD1 RREB1 BUB1 CENPN MSH6 SKA1 SETDB1
DUSP5 LSM2 MCCC1 PIGF RHPN1 NASP TYMS ASF1B VPS37B EBF1 DOCK10 MTCL1 GAS2L3 NME4 ZNF385C FHDC1 HEG1 PIGG CDCA2 CYP26B1 SLC1A3 CHD7 UNCX TCF12 SMOC1
RECQL4 ABTB3 ACADS RNF38 CLIC1 ADRA2C TMEM252 THBS2 TPX2 EXPH5 AEBP2 MYBL2 STXBP5L PTPN3 RCOR2 CLSPN ZIC3 KIF23 SHC4 CECR2 PTCH1 HNRNPA1 ZNF488 MSI1 RASSF3
XPO5 NRCAM DRAXIN EIF4E3 C3orf18 KRABD3 BFAR PIPOX PDE1C NR2C1 H2AZ1 PRPF4 ZNF3 NUP85 RASGEF1C HYKK ANKHD1 UNC13C PRODH2 PTCHD1 ERBB4 CXXC5 ZNF536 EPS8 TK1
SHMT1 KNTC1 PLIN4 METTL8 SHCBP1 KIF20B FGF3 GAMT SLC20A2 DACH1 H1-5 HAS2 ZIC5 MIMS1 CEP85 PTPRU POFUT3 HAS3 CDKN2C CADPS2 ASB15 MECR MEGF10 CEP152 ARID2
E2F3 SSTR2 DEPDC1B PKIB MTAP UBR5 INCENP SVEP1 CDK6 GABPB2 SLITRK2 WDR49 GRIN2C EGFR AOC2 ANTXR1 CENPM ALMS1 OSGEP ROR1 GREB1L MCC WDR76 CENPE PAX3
BBX SPRED1 HMGN2 CEP55 IFTAP HMGN5 CRYBG3 ASPM GALNT15 RBL1 MMP12 C1orf159 E2F2 ACAD11 SMARCA5 AARD TGIF1 CHRDL2 CDH20 ZNF740 CCDC8 ORC2 BIRC5 INSC AUTS2
MYORG IFT25 DISC1 UHRF1 UNC119B KIF4A ZBED4 MKI67 EBF2 PSAT1 DTL PCNA TMEM41A ACSS2 MRE11 PCBP2 ARAP1 GIT2 ABCD2 LUZP2 SS18 TIA1 NEFM ESCO2 BRPF1
RELN TMEM209 FIGNL1 CLRN1 TOM1L2 MIS18BP1 TTK MYOCD FAT2 KIF22 BAZ2B PTGR1 KRT73 E2F1 HDAC1 DSN1 NHSL3 LECT2 PLOD2 PLXNB2 FAN1 PTPN21 DEPDC5 SPSB1 TMEM95
PLEKHA5 SORCS1 MAML3 F2R NDE1 FOXM1 CENPO TJP2 ZIC1 ITPR2 NHLH1 PMF1 CXCR4 NSMCE4A PDS5A METRN PLK3 USP46 MED12 SHMT2 HAT1 SP1 MAB21L1 LIFR SAP30
TTYH2 KIAA1614 KNSTRN CCNF BET1 PDGFC CDC6 PPOX BTG1 PLEKHN1 NGFR EBF4 CALB1 POLA2 MALRD1 OSTF1 ZFP36L1 ESRRG PHGDH TOM1L1 SACK1D DENND11 MTHFR MCM9 NUP50
XRCC5 RPL7L1 PKMYT1 POLR2A WRAP73 CNOT1 KCNJ6 HOMER2 FGD6 SGPP2 CLYBL PKN2 NEDD1 TIMMDC1 EPB41 HSD17B8 ARHGEF33 SMCHD1 CEP112 CACNG2 MCM2 PALLD DELE1 SCUBE2 SLC30A10
OPA3 CENPA WDHD1 LYPLAL1 TERF1 PC MIER3 NHLH2 VARS1 APPL2 KITLG DHRS3 CITED2 ESRRB ANP32E FRAS1 IAH1 SRSF2 MACROH2A1 MCM10 TIPE3 INKA2 STK17B SENP1 SKOR1
RNF122 RCCD1 FANCI GPSM2 NUDCD2 TEDC1 LITAF TCF19 SRCAP CDC42BPA PARP1 TMEM123 RMI1 KIF18B MBD4 PIK3R3 ANLN ADGRB3 MGMT CNTLN PTCH2 PCSK9 ZNF664 PRR18 EOMES
CDCA3 SCN8A RFX4 CALCRL DLGAP5 ITPRIP UTP14A MXI1 HHIP NUP214 NPM1 SERPINC1 LHX5 CIP2A MELK RCBTB2 SERPINI1 CCAR1 DEK AFF2 DNA2 FLNA FOXN2 SOX8 SMO
CSAD EPS15 RBMS1 H3C13 ZNF521 CCNB2 AHCTF1 VLDLR ADAMTS6 PDE3A WBP1L FOXP2 RAD51B WHRN RPS6KA5 DHFR TICAM2 CD9 CPNE9 RWDD3 NCAPG2 FIBCD1 PTGES3L TACC3 TNS3
CDK1 HMGA2 KCNK9 PTPN4 SASS6 GLDC CPSF7 SPOCK3 SLC17A8 FANCG MDM4 ANKLE1 PRDX4 MYO10 HNRNPA2B1 RRM1 CERKL GLI1 ADAM17 SAPCD2 UBE2T BUB1B CNPY1 REEP4 PIMREG
IGF2BP3 MUTYH C5orf34 NCAPG GTF3C2 PPM1H FREM2 HAUS6 CNOT3 SMAD3 DKC1 H3C1 PLCB4 SENP6 RAD54L MYB NMRK1 BMPR1A CFTR SLC25A37 RFC1 SRSF1 CCDC78 NR3C1 EDNRB
ABCA4 YBX2 RAD51 DPH5 CSTF1 BRCA2 NID1 MTUS2 CCHCR1 ADAMTSL1 GOLM1 RHNO1 ECT2 POLA1 TATDN1 STOM RASSF8 MEDAG NCAPD3 C11orf87 CREB1 MNS1 POU2AF1 CRHR1 GOLIM4
CHST15 WNT9B SPHK1 NEUROD1 MTBP SLC25A27 ZBTB46 ST18 FUT8 BAZ1A SPC24 FANCC KCNMB1 OIP5 ZFAND5 CDC25B SNX5 KCNC3 PAX6 BARD1 NUP210 CACNG5 NDUFB4 TFDP2 KIF14
GDF10 SFI1 SOCS4 GSX1 NHSL1 CNTNAP1 PRKDC HMGN1 RFWD3 GRID2IP MYH8 DNMT3B UNC5C SUPT16H FAM53B BOC CKAP2L FBXO5 SP5 NADK2 LATS2 TTLL4 ARHGAP11A TOPBP1 CENPP
CEP128 C2CD5 MSH5 OPTN ISG20L2 MPP3 WDR90 POLR1E SHROOM3 MYBPC1 CDH9 RDH5 UBL3 RFC4 POLD1 UBE2C CA8 NEBL SINHCAF FAM149B1 DPF3 RCC1 SNED1 NFIB MBNL2
TGIF2 CHRD TIMELESS ZIC4 LRBA DUT CCND1 OST4 NDP FA2H NCAPH RACGAP1 NFXL1 RNASEH2A GAB1 SEMA6A SMC2 SRSF9 PTPRR PPM1B TFDP1 USP1 CCDC77 SGO2 SEMA3D
SKOR2 STARD4 KCNC1 XRCC3 MYEF2 MITD1 CNN3 C18orf54 NMNAT1 CEP192 B3GALT5 GRM1 RRM2 PCDH15 TMEM253 LRRC1 PNRC2 ZRANB3 SLC25A5 TUT7 CYP20A1 KCNB2 GHRL TMEM132C CENPK
H2AC20 PTGR3 TDP2 QKI VWA5B1 NSD2 ADAMTS18 SLC24A2 RASSF4 BAIAP2 INSM1 PARD3B IPO8 NUP153 PCNT
